# CPC006 A375 6H-phorbol-12-myristate-13-acetate (pma)-10.0

Organism: Homo sapiens
Source: Enrichr library LINCS L1000 Chem Pert
Set type: genes differentially expressed after treatment with a drug or compound
Resource: https://clue.io/

Up-regulated or higher (24):
- ARHGEF3 (Rho guanine nucleotide exchange factor 3)
- EIF4E (eukaryotic translation initiation factor 4E)
- CCND1 (cyclin D1)
- MTCL1 (microtubule crosslinking factor 1)
- NOS3 (nitric oxide synthase 3)
- CCDC15 (coiled-coil domain containing 15)
- DLEC1 (DLEC1 cilia and flagella associated protein)
- COL1A1 (collagen type I alpha 1 chain)
- SYK (spleen associated tyrosine kinase)
- ANKMY1 (ankyrin repeat and MYND domain containing 1)
- AQP1 (aquaporin 1 (Colton blood group))
- NOSIP (nitric oxide synthase interacting protein)
- GTF2H2B (general transcription factor IIH subunit 2B (pseudogene))
- B4GALT4 (beta-1,4-galactosyltransferase 4)
- CCL5 (C-C motif chemokine ligand 5)
- CLDN7 (claudin 7)
- XBP1 (X-box binding protein 1)
- CEP72 (centrosomal protein 72)
- DHRS7 (dehydrogenase/reductase 7)
- ATP1A1 (ATPase Na+/K+ transporting subunit alpha 1)
- ATP2C1 (ATPase secretory pathway Ca2+ transporting 1)
- DKFZP434A062 (uncharacterized LOC26102)
- BRS3 (bombesin receptor subtype 3)
- AGO2 (argonaute RISC catalytic component 2)

Down-regulated or lower (5):
- AGGF1 (angiogenic factor with G-patch and FHA domains 1)
- PIGB (phosphatidylinositol glycan anchor biosynthesis class B)
- POP4 (POP4 ribonuclease P/MRP subunit)
- ZNF821 (zinc finger protein 821)
- ZNF83 (zinc finger protein 83)
